Gene list: RMC-6236_NCI-H2122
Species: Homo sapiens
Database: Harmonizome dataset Tahoe Therapeutics Tahoe 100M Perturbation Atlas
Description: RMC-6236 perturbation in NCI-H2122 cell line (Tahoe Therapeutics)
Set type: drug perturbation
Association: gene-drug perturbation associations by differential expression of gene following drug perturbation
Measurement: gene expression by RNA-seq

Increased expression (100):
- KRT17 (keratin 17)
- PDE4D (phosphodiesterase 4D)
- LIMCH1 (LIM and calponin homology domains 1)
- HSP90B1 (heat shock protein 90 beta family member 1)
- KYNU (kynureninase)
- HSP90AA1 (heat shock protein 90 alpha family class A member 1)
- ZC3HAV1 (zinc finger CCCH-type containing, antiviral 1)
- MAST4 (microtubule associated serine/threonine kinase family member 4)
- ASPH (aspartate beta-hydroxylase)
- GAPDH (glyceraldehyde-3-phosphate dehydrogenase)
- ERRFI1 (ERBB receptor feedback inhibitor 1)
- TMTC2 (transmembrane O-mannosyltransferase targeting cadherins 2)
- IFIH1 (interferon induced with helicase C domain 1)
- GBE1 (1,4-alpha-glucan branching enzyme 1)
- EFNA5 (ephrin A5)
- SMYD3 (SET and MYND domain containing 3)
- DOCK4 (dedicator of cytokinesis 4)
- JAK2 (Janus kinase 2)
- LDHA (lactate dehydrogenase A)
- HERC4 (HECT and RLD domain containing E3 ubiquitin protein ligase 4)
- MYO1E (myosin IE)
- ZNF292 (zinc finger protein 292)
- NFAT5 (nuclear factor of activated T cells 5)
- BACE2 (beta-secretase 2)
- NPEPPS (aminopeptidase puromycin sensitive)
- HSPA5 (heat shock protein family A (Hsp70) member 5)
- SFTPA2 (surfactant protein A2)
- RAPGEF2 (Rap guanine nucleotide exchange factor 2)
- PLCB4 (phospholipase C beta 4)
- PLAUR (plasminogen activator, urokinase receptor)
- LSAMP (limbic system associated membrane protein)
- RPS6 (ribosomal protein S6)
- IGFBP3 (insulin like growth factor binding protein 3)
- FER (FER tyrosine kinase)
- CSNK1A1 (casein kinase 1 alpha 1)
- CTNND1 (catenin delta 1)
- MYO5B (myosin VB)
- ADARB1 (adenosine deaminase RNA specific B1)
- SORBS2 (sorbin and SH3 domain containing 2)
- SMOC1 (SPARC related modular calcium binding 1)
- MYOF (myoferlin)
- FNIP1 (folliculin interacting protein 1)
- SEMA3A (semaphorin 3A)
- LINGO2 (leucine rich repeat and Ig domain containing 2)
- NKD1 (NKD inhibitor of Wnt signaling pathway 1)
- PPP6R3 (protein phosphatase 6 regulatory subunit 3)
- ANO6 (anoctamin 6)
- METAP2 (methionyl aminopeptidase 2)
- DST (dystonin)
- RPS3 (ribosomal protein S3)
- TRIP12 (thyroid hormone receptor interactor 12)
- RBM47 (RNA binding motif protein 47)
- AFF1 (ALF transcription elongation factor 1)
- MGAT5 (alpha-1,6-mannosylglycoprotein 6-beta-N-acetylglucosaminyltransferase)
- ATXN1 (ataxin 1)
- CPNE1 (copine 1)
- NAMPT (nicotinamide phosphoribosyltransferase)
- PTPN14 (protein tyrosine phosphatase non-receptor type 14)
- LRBA (LPS responsive beige-like anchor protein)
- ERC2 (ELKS/RAB6-interacting/CAST family member 2)
- OASL (2'-5'-oligoadenylate synthetase like)
- FTH1 (ferritin heavy chain 1)
- NSMCE2 (NSE2 SUMO ligase component of SMC5/6 complex)
- CRIM1 (cysteine rich transmembrane BMP regulator 1)
- SLC5A3 (solute carrier family 5 member 3)
- CATSPERB (catsper channel auxiliary subunit beta)
- PUM2 (pumilio RNA binding family member 2)
- RPS24 (ribosomal protein S24)
- ASH1L (ASH1 like histone lysine methyltransferase)
- F3 (coagulation factor III, tissue factor)
- MICU1 (mitochondrial calcium uptake 1)
- SRRM2 (serine/arginine repetitive matrix 2)
- UBE2H (ubiquitin conjugating enzyme E2 H)
- WIPF2 (WAS/WASL interacting protein family member 2)
- ZNRF2 (zinc and ring finger 2)
- RAD51B (RAD51 paralog B)
- RSL1D1 (ribosomal L1 domain containing 1)
- AHR (aryl hydrocarbon receptor)
- KRT7 (keratin 7)
- IGF2 (insulin like growth factor 2)
- HSPH1 (heat shock protein family H (Hsp110) member 1)
- PDLIM5 (PDZ and LIM domain 5)
- RACK1 (receptor for activated C kinase 1)
- MYCBP2 (MYC binding protein 2)
- SQSTM1 (sequestosome 1)
- YTHDC1 (YTH N6-methyladenosine RNA binding protein C1)
- DGKD (diacylglycerol kinase delta)
- SLCO3A1 (solute carrier organic anion transporter family member 3A1)
- PHGDH (phosphoglycerate dehydrogenase)
- MSN (moesin)
- CEP350 (centrosomal protein 350)
- MDM2 (MDM2 proto-oncogene)
- ZNFX1 (zinc finger NFX1-type containing 1)
- FHIT (fragile histidine triad diadenosine triphosphatase)
- MACF1 (microtubule actin crosslinking factor 1)
- ERC1 (ELKS/RAB6-interacting/CAST family member 1)
- JMJD1C (jumonji domain containing 1C)
- STEAP4 (STEAP4 metalloreductase)
- AOPEP (aminopeptidase O (putative))
- DNAJC5 (DnaJ heat shock protein family (Hsp40) member C5)

Decreased expression (100):
GPCPD1, LAMC2, ATP2C2, ATOSA, SEMA4B, PITPNC1, KIF13B, CYP3A5, CEMIP, NUFIP2, MYO6, SPNS2, PTMA, STAT3, PTPRM, SBF2, CCNL1, EPS8, BBX, ZNF185, SHB, BIRC6, TMPRSS4, CD59, IRAK2,
PTPN12, CEACAM6, HNRNPA2B1, TAX1BP1, SAMD12, ARID5B, PPP2R2C, APBB2, TJP2, WSB1, ITCH, PTK2, SP100, ZNF638, DENND1A, MAP3K5, MMAB, TPTEP2-CSNK1E, ANKRD36C, ARIH1, LRRFIP1, GCC2, ESYT2, WASF2, SLMAP,
MXD1, RTN4, TNRC18, ANKRD11, PHIP, NCOR1, DOCK9, NCOR2, ANTXR2, CD55, SCEL, ARFGEF1, FOSL2, MBOAT2, DUSP5, TCF7L2, USP8, TTC3, KDM7A, PPP2R5E, GOLM2, ACTR2, ACIN1, MATR3, KDM2A,
GMDS, TPM4, NPTN, SNX9, GNAS, CLTC, MYO10, EGFR, BDP1, TMEM87A, ELF3, SPRED2, INPP4B, ACTN4, SMCHD1, HS6ST3, MIS18BP1, MARCHF6, DICER1, PARD3, NR3C1, ATP13A3, MEF2A, SCFD1, ARFGEF2
